GJB3
Homo sapiens, Harmonizome dataset CM4AI KOLF21J CRISPRi Gene Perturbation Atlas

gap junction protein, beta 3, 31kDa. This gene is a member of the connexin gene family. The encoded protein is a component of gap junctions, which are composed of arrays of intercellular channels that provide a route for the diffusion of low molecular weight materials from cell to cell. Mutations in this gene can cause non-syndromic deafness or erythrokeratodermia variabilis, a skin disorder. Alternative splicing results in multiple transcript variants encoding the same protein. [provided by RefSeq, Jul 2008] (NCBI Entrez Gene Database, 2707)

Set type: gene perturbation
Association: gene-gene perturbation associations by differential expression of gene A following perturbation of gene B
Measurement: gene expression by RNA-seq

Increased expression (260):
REN LHX2 SPRR2F COX7A1 RASSF6 DLX3 XIRP2 GNRHR HKDC1 FITM1 MSC C22orf42 OR2L2 HORMAD1 ATP1A4 EBLN1 SMIM31 RXFP2 ZNF396 GPT MZB1 TAS2R46 CNR2 PITX3 CHST5
TEKTL1 FGF6 TRIM17 TYRP1 PAX7 SLC30A2 FOLR3 TKTL1 NXPH4 SKOR2 TM4SF20 UMOD DDN UNC13C PGBDF DIRAS2 GYPB GPR21 CABCOCO1 OIT3 NCR2 HIC1 SLC10A5 SGCA SGCG
RNASE6 NR2F2 B3GNT3 LBX2 TNIP3 ANKRD34A OR1L6 TMEM217 PHYHIPL LGI3 SHE S100A5 PNOC ABRA IGFL2 LRRC8C-DT ALX4 RD3 STMN4 SPRR2A PDF C20orf202 LOC124906892 TRIM31 FOXC2
TSPAN8 GPR33 ROPN1L CPNE8-AS1 CIBAR2 GLYATL1B CFAP276 DNAAF6 H2AC1 TAFA3 SPATA46 HTD2 MCHR2 OR51M1 KRTAP7-1 POU2F3 PSAPL1 GOLGA6L4 PCDHA2 IZUMO4 FPR1 SLC6A18 NAPSA SLC5A7 PEMT
ROBO4 CD79A SCRT2 ASIC4 NPIPB8 BLNK C9 TACR2 CCR8 ARMS2 NPFF GLP2R AWAT2 SCN2B CHRFAM7A AQP7 NPY2R PCP2 C2orf66 RNASE11 WFDC8 WFDC9 ADAM7 CALHM3 GSTT2B
TESPA1 STRC OR7G2 BPIFB1 FCER1G APOH PCDHGB5 ZNF132 CNTF GP5 CERKL GLT1D1 SLC11A1 GBX2 ITGB3 CLEC9A ARHGAP40 SYNGR4 TMEM31 CTSS ATP10B QRFP ADAM18 MAOB KCNV1
CHRNA1 CBX8 DRD5 BAHCC1 MUC17 DSC1 HELT CHI3L2 PLA1A TTC16 PLA2G2C MAGEB17 IFNK GOLGA8M ACTR3C ROM1 CLNK FGF16 RNF224 GOLGA8R NLRP14 GPBAR1 CLPSL2 ANXA8 APOL3
SLX1B ST18 OXER1 TSPAN32 ZNF534 PRSS55 ZBED6 PIK3C2G ZNF648 PRSS53 CD28 PDE6G MBP PKHD1L1 STXBP6 PYROXD2 SEC23IP NDUFB9 ACAD8 TRAF7 DCTD TP53I3 DENND4C TPCN1 COPS5
ZNF70 HAS2 FBRS AFP RIN1 KRTAP13-4 RUNX3 POU5F2 MMP20 IFIH1 SRPRA FNDC1 RHOT2 NUP37 TSKS DMP1 UBXN10 ZNHIT2 PIP5K1B RPP30 PDHA1 SEC22A SCTR AARS1 IGSF3
FES C3orf52 IGFBP2 MOCS1 NDUFB4 TMED5 MN1 YTHDF3 CA2 ACVR1B MAP3K15 CNOT12 CFAP97 LAMTOR3 DNAI3 NSUN2 ERC2 FRRS1 NBR1 IFT70B DUSP29 CBY3 PTK6 FNDC7 SEMG1
CYP2C18 RRP9 MRPL20 SESN1 AP4S1 TRAM2 ADAM17 ROGDI GAL3ST3 GPS1

Decreased expression (128):
- POLR2J2 (RNA polymerase II subunit J2)
- PLSCR2 (phospholipid scramblase 2)
- NCMAP (non-compact myelin associated protein)
- NPNT (nephronectin)
- RASA4B (RAS p21 protein activator 4B)
- NR4A2 (nuclear receptor subfamily 4 group A member 2)
- C20orf203 (chromosome 20 open reading frame 203)
- DUSP2 (dual specificity phosphatase 2)
- BMX (BMX non-receptor tyrosine kinase)
- FIG4 (FIG4 phosphoinositide 5-phosphatase)
- PPP6R3 (protein phosphatase 6 regulatory subunit 3)
- SPINK14 (serine peptidase inhibitor Kazal type 14 (putative))
- CCR9 (C-C motif chemokine receptor 9)
- CPB2 (carboxypeptidase B2)
- SYCE3 (synaptonemal complex central element protein 3)
- PNLDC1 (PARN like ribonuclease domain containing exonuclease 1)
- ANKRD42-DT (ANKRD42 divergent transcript)
- TPH1 (tryptophan hydroxylase 1)
- ICAM5 (intercellular adhesion molecule 5)
- SLC25A41 (solute carrier family 25 member 41)
- TMEM215 (transmembrane protein 215)
- ANXA9 (annexin A9)
- GADL1 (GAD like acidic amino acid decarboxylase 1)
- CXCL1 (C-X-C motif chemokine ligand 1)
- MAP3K4-AS1 (MAP3K4 antisense RNA 1)
- CIMAP1B (ciliary microtubule associated protein 1B)
- CCDC9B (coiled-coil domain containing 9B)
- SLC2A2 (solute carrier family 2 member 2)
- BDKRB2 (bradykinin receptor B2)
- GZMM (granzyme M)
- TMEM236 (transmembrane protein 236)
- OR2A7 (olfactory receptor family 2 subfamily A member 7)
- HRH4 (histamine receptor H4)
- CD274 (CD274 molecule)
- CASP4 (caspase 4)
- KCNMB1 (potassium calcium-activated channel subfamily M regulatory beta subunit 1)
- FRA10AC1 (FRA10A associated CGG repeat 1)
- SLC39A3 (solute carrier family 39 member 3)
- ABCA10 (ATP binding cassette subfamily A member 10)
- ZFAND2B (zinc finger AN1-type containing 2B)
- QNG1 (Q-nucleotide N-glycosylase 1)
- DCLK3 (doublecortin like kinase 3)
- BAIAP3 (BAI1 associated protein 3)
- COL9A2 (collagen type IX alpha 2 chain)
- PRH2 (proline rich protein HaeIII subfamily 2)
- PCDHGB1 (protocadherin gamma subfamily B, 1)
- TRHR (thyrotropin releasing hormone receptor)
- KLHDC1 (kelch domain containing 1)
- RGS4 (regulator of G protein signaling 4)
- MAP10 (microtubule associated protein 10)
- DAGLA (diacylglycerol lipase alpha)
- SOX7 (SRY-box transcription factor 7)
- FGD1 (FYVE, RhoGEF and PH domain containing 1)
- PTPRN (protein tyrosine phosphatase receptor type N)
- CDK3 (cyclin dependent kinase 3)
- HCFC1R1 (host cell factor C1 regulator 1)
- ZNF425 (zinc finger protein 425)
- SEZ6L (seizure related 6 homolog like)
- TINCR (TINCR ubiquitin domain containing)
- RBFA (ribosome binding factor A)
- TP73 (tumor protein p73)
- NRG2 (neuregulin 2)
- SAP25 (Sin3A associated protein 25)
- PPP1R16A (protein phosphatase 1 regulatory subunit 16A)
- PDRG1 (p53 and DNA damage regulated 1)
- OSBPL6 (oxysterol binding protein like 6)
- TMEM187 (transmembrane protein 187)
- C16orf95 (chromosome 16 open reading frame 95)
- ID2 (inhibitor of DNA binding 2)
- CSNK1G1 (casein kinase 1 gamma 1)
- CNFN (cornifelin)
- AGFG2 (ArfGAP with FG repeats 2)
- VSTM2B (V-set and transmembrane domain containing 2B)
- ARHGAP26 (Rho GTPase activating protein 26)
- CEP162 (centrosomal protein 162)
- PPM1K (protein phosphatase, Mg2+/Mn2+ dependent 1K)
- ELMOD1 (ELMO domain containing 1)
- MACROD2 (mono-ADP ribosylhydrolase 2)
- SH3GL1 (SH3 domain containing GRB2 like 1, endophilin A2)
- NUP107 (nucleoporin 107)
- ZBTB38 (zinc finger and BTB domain containing 38)
- UBFD1 (ubiquitin family domain containing 1)
- PPP1R3E (protein phosphatase 1 regulatory subunit 3E)
- IDI2 (isopentenyl-diphosphate delta isomerase 2)
- NOXO1 (NADPH oxidase organizer 1)
- NIF3L1 (NGG1 interacting factor 3 like 1)
- PDIA4 (protein disulfide isomerase family A member 4)
- LRRC2 (leucine rich repeat containing 2)
- MFN1 (mitofusin 1)
- AMPD3 (adenosine monophosphate deaminase 3)
- SLC43A1 (solute carrier family 43 member 1)
- ALG1L2 (ALG1 chitobiosyldiphosphodolichol beta-mannosyltransferase like 2)
- MTHFD1L (methylenetetrahydrofolate dehydrogenase (NADP+ dependent) 1 like)
- TMX2 (thioredoxin related transmembrane protein 2)
- BTD (biotinidase)
- SMOC1 (SPARC related modular calcium binding 1)
- ECHDC1 (ethylmalonyl-CoA decarboxylase 1)
- CDK5RAP1 (CDK5RAP1 mitochondrial tRNA methylthiotransferase)
- NGDN (neuroguidin)
- KDELR1 (KDEL endoplasmic reticulum protein retention receptor 1)
- WDR20 (WD repeat domain 20)
- PAICS (phosphoribosylaminoimidazole carboxylase and phosphoribosylaminoimidazolesuccinocarboxamide synthase)
- ANKDD1A (ankyrin repeat and death domain containing 1A)
- HID1 (HID1 domain containing)
- PTCH2 (patched 2)
- MAT1A (methionine adenosyltransferase 1A)
- COL7A1 (collagen type VII alpha 1 chain)
- GHRL (ghrelin and obestatin prepropeptide)
- WDR89 (WD repeat domain 89)
- TRAIP (TRAF interacting protein)
- CACYBP (calcyclin binding protein)
- MCOLN2 (mucolipin TRP cation channel 2)
- SKIL (SKI like proto-oncogene)
- DNAAF5 (dynein axonemal assembly factor 5)
- TRIM37 (tripartite motif containing 37)
- ZNF587 (zinc finger protein 587)
- XRCC6 (X-ray repair cross complementing 6)
- EIF4E3 (eukaryotic translation initiation factor 4E family member 3)
- EMP3 (epithelial membrane protein 3 (MAM blood group))
- ARL14EP (ARF like GTPase 14 effector protein)
- HCN1 (hyperpolarization activated cyclic nucleotide gated potassium channel 1)
- KIAA0513 (KIAA0513)
- ORAI2 (ORAI calcium release-activated calcium modulator 2)
- METAP1D (methionyl aminopeptidase type 1D, mitochondrial)
- SNUPN (snurportin 1)
- KRIT1 (KRIT1 ankyrin repeat containing)
- ANO10 (anoctamin 10)
- CALU (calumenin)
